Organism: Homo sapiens
Source: Enrichr library RummaGEO DrugPerturbations 2025
Set type: genes differentially expressed after treatment with a drug or compound
Resource: https://rummageo.com/

Up-regulated or higher (246):
SLC16A9, HIF1A, ZBED3, OR11A1, MAPRE1, TNFRSF10A, KIAA0319, TRAF4, SRXN1, BMS1, PHGDH, NOP14, SERPINE2, EIF2B1, MMGT1, ZBTB17, ACP2, ETF1, TUBG2, TXNRD1, FKBP4, ARTN, CANX, MSH4, POLRMT,
GSR, ADI1, RPN1, STK17A, PSMD11, ASPH, SRSF6, PAF1, TNFSF9, WDR46, GNE, RPP40, ABCC2, SUPT6H, GPS2, NQO1, DHX9, RAB18, MYO10, POLR2A, PRMT2, HNRNPH1, AKR1C1, OSMR, NIP7,
CALB2, CLTA, POLDIP2, CEBPZ, CAP1, PSMC1, GBA1, HSPA9, HHIPL2, RAB7B, PLK2, ANXA7, ABCC3, PSPC1, SLC2A1, ZMPSTE24, BCLAF1, GNPNAT1, H1-2, CDC123, PRR22, PSMD3, NAA50, MTMR2, SLC4A2,
RBM34, PHLPP2, ALDH3A2, DNAJA1, SLC9A8, THUMPD3, MMADHC, AKR1C3, HMOX1, PMEPA1, MPHOSPH10, DNAJC5, SRSF3, BAX, TRIM16, PKNOX1, IFNGR1, PNO1, NRBP1, ASF1A, MTRR, GET3, RBM19, NAA15, YWHAG,
SLC25A21, BRIX1, SLC30A1, NRDC, API5, LRRC8B, NAT8, MFF, JAKMIP3, HNRNPR, HSPH1, PHB1, SLC7A11, U2AF2, PSMD2, TRPM2, WDR77, CPPED1, PSMA6, MCAM, NAT10, SSB, WDR36, EIF1AX, GEMIN5,
MRPS35, DPYSL2, ACTR2, ELF3, NEK10, ZNF326, FTL, PRDM1, EHD1, FGF13, FTSJ3, RRN3, PRMT1, ABCF2, SLC2A6, PRMT5, PSME3, DNAJB11, RNF20, MAPK6, SLC25A32, MRPL3, OTUD6B, KPNA4, HSP90AA1,
SLC36A4, ATP6V0E1, NOL11, CREBBP, JMJD4, DNTTIP2, MYL9, BCCIP, SQSTM1, SLC6A6, UBE2O, ABCB6, PTGR1, TMEM50A, SPHK2, SEC23IP, PDIA4, MBTPS2, TGFBR2, PSMC2, CDH23, TOMM22, TMTC1, CHML, TRIP12,
METAP2, NOL8, DKC1, RAB10, ALAS1, FAF2, OSGIN2, TMED2, HOOK2, TRIM28, USP40, P4HA1, MSN, LRP8, RRP9, CCPG1, SF3A3, DFFA, PTGES, EIF4G1, GTPBP4, NSUN2, HSPA4, RC3H2, DHX37,
CDK2AP1, ABCF1, TPI1, LPCAT1, ATG3, NID2, BHLHE40, RPF2, ABCC1, GCLM, NABP1, RAD23B, C11orf58, EI24, TCOF1, BRD2, CCT6A, EHMT2, ABCC5, HSD17B12, SUPT16H, LY6K, NRAS, GCLC, EIF5,
ECPAS, NOL7, TSR1, SRPRB, NPLOC4, ZNF195, BLCAP, EIF3J, TTC1, NOP16, ZC3HAV1, LIMK1, EIF4G2, PAK1IP1, CPT1A, GPC1, PFDN1, UGDH, PSMD4, H2BC12, PSMD12

Down-regulated or lower (1509):
CD59, MKS1, BMAL2, PAQR4, ADAMTSL4, CPSF1, BSG, OGFRL1, HLA-A, DCAF10, PCBP4, GLRA2, AKAP12, MINK1, RAD54L, DHRS4L2, RP1L1, KIF15, DBNDD1, CALM2, KRT81, EIF2AK2, PABIR3, STK39, NSD2,
SFXN3, AKAP9, PTK7, FCGRT, DYNC2H1, DIP2C, CABIN1, XPC, COX7A2L, GIPC3, NADSYN1, MAGED1, QARS1, ZCCHC24, C2orf68, WEE1, RPL29, UBR7, SRRM1, HLTF, ORAI2, ECHDC2, GAB2, LCORL, ZNF664,
NSMF, INSL4, DEPTOR, CPM, EXOC2, OCRL, LRRC1, PPOX, CDT1, OS9, FAHD2A, SREBF1, ANKRD13B, COX6B2, ERI3, CD109, ARHGAP21, METTL25B, PABIR2, MTA1, ALS2CL, CDA, NID1, RASSF3, KHDC4,
SUMF2, XPNPEP3, GSN, PTTG1, JMY, MAOB, COL8A1, ZFC3H1, KATNBL1, AFDN, NDE1, CHMP1B, PDE11A, PPP2R3B, DCN, BBS10, TRIQK, MYH10, SLC25A3, MFAP4, CEP57, COL18A1, EIF4G3, PRSS53, MKNK2,
HNRNPF, ARPIN-AP3S2, DNPH1, IFNAR2, ECT2, PRSS23, TBC1D2B, SUMF1, MOB3B, ITGB4, GCSAM, YOD1, MSI2, PPIP5K1, SORBS2, CRY1, PDZD8, RSAD1, MMP12, MAPKAPK2, GLP2R, NUCB1, CACNB2, SAMHD1, MAP2K6,
DGKA, PDE8A, LONP2, CLDN18, TMEM117, MBTPS1, NDUFS1, DENND11, PLEKHA2, PRKAG1, PSD3, NTS, DAND5, C21orf58, HYKK, WIPF1, COL16A1, ZNF512B, TRIM52, CTDSPL, NRGN, MTCH1, NDUFA10, MNX1, SMIM19,
PDE8B, RALGPS2, NUFIP2, RIMS3, GYPE, ZNF277, FAT4, LLGL2, CLIC4, PRRT2, SELENOP, HEMK1, PPP1CC, PRSS56, GJD3, DENND4A, VAMP2, SH3BGRL, PHF6, NUBPL, MAN2A2, PZP, C1orf198, STARD4, RALGDS,
SHOX2, GABARAPL1, DNMT3B, SKIC3, NDUFAB1, LDHB, LMNB2, GK, UBXN7, HMGN4, COL4A5, MARCOL, ZHX3, SGCG, MAGEF1, STRC, KANK4, TFAP2A, HP1BP3, SPAM1, SLC25A16, HMGB2, FBXO4, DNASE2, ANKRD10,
EML3, SMARCA2, MPP2, HS6ST1, TCEAL9, C1QTNF1, SEMA6D, IGF1R, OSBPL2, SLC25A29, IGSF10, HDLBP, CRTAP, BMP1, TTBK2, TCFL5, HLA-C, H3-3B, KAT8, AGRN, CYP2E1, STX17, SMC1A, CLTCL1, KIAA1191,
ADAMTS6, PHPT1, RORC, PSKH1, QPRT, LGALS3BP, AURKB, PDXDC1, TBC1D16, MBOAT1, COL4A6, NOA1, TMPRSS4, NOTCH2, SPG11, HNRNPA1, FXR1, ANKHD1-EIF4EBP3, SYNM, ACBD4, NUMA1, AMOTL1, ELL3, TTC39B, PRSS37,
SRR, NCAPG, MTFR1L, BKGD, RPL5, SGPP1, IFT80, CASP9, CCNL2, CEACAM4, GATA3, ITPR3, FGFR3, RNF217, KIF20A, PDP2, PHF19, SEPTIN8, C18orf54, C4A, SARS1, SLC22A3, FANCA, RPL26, SRP9,
PYGO2, USP28, METTL9, NCSTN, NPDC1, IQGAP3, EZH2, TIMP2, CDCA7, EIF3L, MTERF2, HLCS, MCFD2, PACS1, PHF10, FBXL17, CDK1, ATP8B4, PBK, SH3PXD2A, LOX, FBLN7, AP1S3, CCDC136, RABGAP1L,
TTC28, CTSF, EVL, TLCD4, GDI1, A2M, CFH, CPE, H6PD, POLR3E, SMAD4, MPP3, PRC1, TBX18, LTBP3, FBN2, PCK2, CCDC69, COL1A1, ATF7-NPFF, LOC102724428, AKT1, FAM13C, MSH5, PDE1A,
SEMA6B, GK5, RSRP1, CERCAM, OGDHL, IVNS1ABP, DKK3, COLEC11, REPS2, MCM7, GANAB, PAK4, CES4A, HES4, APEH, ZBTB25, NOPCHAP1, BET1, HSPG2, SNRNP48, GVQW3, ATP6V1C2, MMS19, STK24, PPM1L,
JPH1, RAB11FIP1, CFAP119, OCLN, BACE2, PDE10A, MED25, TULP3, SNX33, NKTR, RCCD1, DENND6B, TRIM66, LPAR1, FDPS, AGL, ATXN10, GPD1L, ZNF605, TCF19, STK25, CDK5RAP3, MCTS1, TIGD1, MAGEA4,
LAMC3, ZMIZ2, CEP131, SOX4, BTBD3, SULT1A1, DCAF16, GTPBP1, METTL4, SUN1, LOC102724560, ADSS1, BMP8B, SH3BP5, BLM, PIK3R2, RPS11, TMCC2, SLC16A4, ALDH7A1, SUCLG2, SEMA3F, RPS6, PRRC1, MLXIP,
DHTKD1, RRM2, CIBAR1, SMC5, FKBP10, RGS14, FKBP8, PITPNM1, ASAP3, IBTK, ANKRD36C, SNX30, CNTRL, MCTP1, MYPN, ACADS, NCAPD3, MXD3, RACGAP1, CD82, DNMBP, FBXL20, TPT1, NUDT21, RPS25,
GAS1, SETBP1, NAV2, GABRE, MYCBP2, OXA1L, ITPR2, ARL17B, GDPD5, SEC22C, TRIM6-TRIM34, SUGP2, SDHA, CKB, SAXO6, EEF2, ADAMTS7, ESPN, SLC19A1, SCRN1, EGFL8, COASY, AP3B1, ALDH18A1, DNAJC12,
FOXN3, MDH1, DIP2A, NOMO1, NT5DC2, NHSL3, LNX1, CENPC, VWDE, ADGRB2, C4orf33, CYBRD1, DENND5A, ZXDB, RPL23, SSTR1, SBF1, GRIP2, F2R, ALCAM, ADAMTS1, PRR11, GOLGA8N, PTH1R, CSRP1,
USP46, SSH3, TMEM168, OR10J1, KYAT1, POU3F3, XRN1, ELP2, RTN2, GUSB, BTG3, NIPSNAP1, PCID2, TMEM187, OLFML2A, RBL2, COL4A1, EFHC1, LRBA, CDCA7L, ETHE1, GOLGA6L4, ITPRIPL2, TIPE3, HDAC4,
WDR5B, BMP5, FKBP9, PRUNE2, PIEZO2, RNF19A, PDE3A, TP53BP1, SBF2, PARD3B, PATJ, ALDH1L2, SERGEF, AFAP1L1, MYO7A, PXDN, IL17RE, ATXN7L3B, RPL15, H1-10, TTC33, LENG8, EML4, SLC18B1, ST13,
ITPKA, TOM1L1, TK1, RPL7, ZKSCAN1, TCP11L1, PITPNC1, COBL, YPEL2, S100A3, FGFR2, RPS3, FBLN2, IMPDH2, CDH15, GOLM2, ETS2, PTEN, RALGPS1, PLEKHG5, PPP2R2D, GIT1, RPS5, MLXIPL, TBC1D1,
TANC2, SERPINB1, ANKZF1, ARVCF, GMCL1, IFI30, RBBP7, EXOC6, SOS1, RPL7A, STXBP1, FYN, FBXL16, AARD, LYPD6, PIGS, DHRS1, PGPEP1, SLC8A1, SH3GLB2, WDR19, MAPK3, APOBEC3C, GSTM2, ANKRD36,
RPL18, WRAP73, KANTR, PITPNM3, HEBP1, EIF4B, MAPKBP1, RRM1, CABLES2, CD55, FIGN, FAM227A, CALCOCO1, DMBX1, PBXIP1, ALG10B, NUP210, CRTAC1, CAMLG, EPB41, LARP1B, ITCH, CREG2, TCTN1, PPP1R12B,
PODXL, AGPAT4, AGO4, NAGA, VPS26B, H1-0, MAST3, ATG9B, NBPF10, FUCA1, PTPRB, DISP1, C6orf89, KSR1, GNS, SMDT1, MEGF9, MAN1B1, PRKX, MATN2, KLF9, IL17RC, DUS2, PCCB, PKN1,
PHC1, FAM110A, MXD4, PEX11A, ALPP, TCEANC2, C1QL1, MAPT, WNT7B, BGN, ATAD1, ZGRF1, ARHGEF10, HLA-E, ARRDC1, AP2B1, PNISR, ZNF521, FOXL1, FN3KRP, DTNA, LETMD1, MARCHF6, PLD2, R3HDM2,
SLC6A16, PROC, NUSAP1, TUBGCP6, CENPF, MUC16, USP48, ZNF862, CCDC34, MAMDC2, LSM11, SNRPN, AGBL5, IFT172, NPEPPS, NOP53, RPL4, TIPE1, RACK1, RAB11FIP3, PCMTD2, VPS13A, CCDC50, ILRUN, KRT23,
DDR1, DCAF7, MRPS27, HPD, ENO3, CKAP5, ADAMTSL5, SMYD3, ACSL5, KIF22, MUC4, FAM124A, TTC14, NNT, RASA4, PKDCC, RABL6, LANCL1, COPA, IFNL4, TGFBR1, HLA-F, CEP57L1, TMT1A, DENND10,
CES3, TXNDC16, GLB1, MXRA7, CCNG2, TTC7A, DIAPH2, ROGDI, PANK4, CTDSP2, CYFIP1, LMO7, CRYL1, SLC22A5, ANKS6, NGEF, TMOD1, NCCRP1, E2F5, ABCB8, ITGA2B, FGF18, PSG5, SMOX, NAB1,
CSRP2, GSDME, MTHFD1, LUZP2, CTSZ, VLDLR, ZNF331, MARCHF1, CAMKK2, GPC2, AGBL3, RAB5B, PCSK1, B4GALT1, MOSMO, PDK4, PRKCB, FIBCD1, RPN2, CFL2, KCTD3, RPL12, SIPA1L1, PDLIM1, TAOK2,
GSTK1, TTC21A, ABI2, JAK3, MAT2A, SNED1, FUBP1, OPTN, PABPC1, LUM, CYFIP2, NR2C1, NIBAN1, ANO5, RHPN1, CDK2, TM4SF1, ACO2, ARL6IP1, RAB11FIP4, FEN1, EIF4A2, SEPTIN6, AIF1L, DDX60,
POLH, TC2N, PMPCB, AP2A1, RPL13A, MDGA2, STON1, CCNDBP1, MCTP2, IGBP1, C1D, WDR90, CDH24, RAVER2, ZNF831, STX10, HERC1, STARD8, LPCAT4, TNFSF10, RILPL1, KRT17, KPNA2, TMEM132A, ABR,
TRAF5, CEP41, PBX3, DLG1, PIEZO1, TUSC3, DMKN, THBS3, DCTN3, EEF1G, PCMTD1, FANCD2, SLC7A2, DDB2, ACKR3, CCDC14, TBL1XR1, EPS8L2, SLC39A10, CD24, RPL23A, COL5A1, ABCA2, RAB27A, CD99L2,
RAB33B, TAF9B, AP3S2, EIF3H, PRSS8, RMND5B, EPN2, DAB2, ATP9A, SCNN1A, PLEKHH1, MAN2B2, ANKIB1, MGLL, MAPK4, TRAPPC9, NCS1, GRB7, GMDS, ANKRD29, SVEP1, VPS4A, UQCRC1, PLCG1, VAT1,
ADCY6, RAD21, CDR2, MICU1, HMGXB4, RPL10A, ZBTB4, SEC14L2, PGM3, RHOT1, JAZF1, PDZK1, PARP2, WDTC1, STX2, KIF13A, RPS3A, RPL14, RUSF1, TMEM94, ZNF280D, PLEKHO1, CD46, DNHD1, TTLL6,
SFTPA2, MAPK13, L3MBTL1, CDKN1C, CPA4, PER1, CYTH2, AKR1A1, TMED8, TMEM106C, DONSON, TPCN1, ASS1, RHOBTB1, COPG2, CREBZF, OGDH, ARMCX5-GPRASP2, RPS24, RNASEH2A, WNT6, CEP44, DGKD, EHBP1L1, WDFY1,
SEC31B, GTSE1, CAMK1, HES2, CARHSP1, TMED10, TPM1, PSIP1, EFL1, ARHGEF9, DBNDD2, DNAAF5, CKMT1B, COL4A2, RIMKLB, ATRX, MORN4, KNL1, C4BPB, ENO2, LTBP1, EFHD1, LIMCH1, YPEL5, CLEC16A,
TRIM62, COLEC10, ZNF519, PIAS1, MCEE, KRT18, TNFRSF25, C22orf39, PIH1D1, ATAD5, PDE4D, ARHGAP33, ZDHHC2, PCIF1, LPGAT1, NEURL1B, GALNTL6, USP45, PCLAF, TMEM254, SLC30A3, CD81, MEGF6, PTAR1, IDH2,
NPTX1, ITIH4, TMEM237, ANKLE2, BTN3A2, CREB3L2, DNM1, GALNT15, AACS, SLF1, TMEM231, B4GALNT4, NOL4L, MELTF, BPHL, PXMP4, MUC13, BEX3, SLC25A6, PCDHA8, RHOV, MAOA, SNAP25, CTNNBIP1, ZBTB8A,
FARP1, IGFBP2, ACTA2, MLLT6, DHDDS, TCIM, KIF13B, CPLANE1, JPH2, ICAM5, CIB2, ASF1B, ATP5MC1, MCM5, NFATC4, ARK2C, ATAD2, TNS1, ATF4, DDHD2, RPLP0, N4BP3, IP6K2, DNER, RFX2,
DLG5, GNAI2, TMEM107, TSPYL4, TRAF7, RAD54B, MTMR11, ABCA5, ACD, TUG1, SPC24, MYBL2, ANKRD9, STMN1, UST, LAMA5, RIMS4, ANKRA2, RPS8, BRD3, HMG20B, ACAP3, SGK1, TXNIP, PBX1,
ADARB1, PKP4, LTBP4, HFE, PALM, FANCG, MYO1E, GNAQ, GLB1L, NDRG3, FBXO17, TBCD, TOP1MT, TMEM60, CDC42BPB, RNF169, GIGYF1, PON2, ACSF2, FZD4, ERBB3, RDX, MATCAP2, NBAS, ANXA6,
WDR27, MISP, MEGF8, RAB26, DEAF1, LUC7L3, PTBP2, SEMA3B, LMBR1, RPL18A, FBLN1, BTN3A3, BST2, SHF, WDR44, MOSPD1, SNCA, FOXS1, TYRP1, MAP7, STAU2, VKORC1, RFTN1, CHDH, SREBF2,
SCART1, DES, EEF1D, MINDY4, SLC25A42, PTPRF, RNF103-CHMP3, SCN1A, CLU, INPP5D, MSLN, TIA1, GLT8D2, SMC4, AVPI1, CMTM4, SMIM44, MYCL, MATCAP1, SYNPO, NISCH, PLEKHG1, TRABD2A, CCNB2, BCAM,
PYROXD2, CATSPER2, HMGB3, RPL11, PCDHAC2, SPTSSA, ALDH2, C1QTNF6, NAPEPLD, CD99, INSIG1, OTOGL, HES7, JUND, CKMT1A, CBX5, EXOC4, DNAH17, TMSB4X, CCNG1, ARL3, CFAP126, DHRS7C, CD2AP, PSME1,
SLC6A9, CTIF, FAM219B, TCIRG1, CYB561D1, RCBTB1, KIAA1217, MFSD12, TCTN2, ZFYVE28, POLA1, SCRN2, DCAF11, CYSLTR2, SFRP1, RPS14, RHOBTB3, ZBTB46, SMIM8, ERC2, QKI, CCDC40, NHLRC2, CDC25C, MTCL1,
PSMB8, RNPC3, NEK9, NUCKS1, PLCE1, REEP6, CTSB, KIFC1, FBN1, DDR2, GARNL3, TMEM80, SMARCC2, DENND5B, EML2, H2AZ2, HTRA3, DPYSL3, TBX3, TRIM25, ZNF821, TAF1D, CYTH3, YPEL3, GREM2,
CPZ, L1CAM, SLC25A40, TNK2, PRPS2, PKN3, GLIPR2, NR4A3, TTC39C, CNRIP1, OAS2, SYNE2, PDE9A, SNTA1, SMIM10, MRC2, ATG16L2, CARS1, TSC22D1, MIMS2, VPS13C, ADGRG1, RPL3, ZC3H6, OGT,
STEAP4, KLHDC8B, NDUFV1, MTARC2, CFAP418, HAUS4, NOXA1, SDC2, SPMIP8, LMBR1L, ADGRG6, SPINT1, KIZ, ROS1, SLC43A1, PRKCA, KAT2B, SNX19, LTA4H, MAP3K12, NCOA4, PCOLCE, GYG2, ERV3-1, PLCB3,
H1-7, TYRO3, RPL19, AK3, EPHA5, EXTL3, WDR72, RSPH3, SCLT1, DZIP3, CD9, MIB1, RAB31, GRAMD1B, ULK1, DSTYK, PI4KA, VIPR2, MCCC1, RTF1, DUT, SKA2, NRBP2, CORIN, UBXN1,
URB1, LGALS1, SVBP, ANKRD27, HADH, KIF14, VIT, SUCNR1, NONO, DHPS, GRAMD4, GRHL1, EIF2S3, PDZD7, EFR3B, PHF2, PPP1R9A, SPEG, DEPDC7, WSB1, DDX17, NPEPL1, TRIM56, PLTP, PTDSS2,
CCN5, ZNF496, TMED4, CYBB, RLIM, TLE2, TESK2, MYO19, UNG, FITM2, UBE2G2, GINS2, N4BP2L2, ANXA8L1, ACACB, NUMB, B2M, BCL2L11, FANCI, UNC13D, SMOC1, MAGED2, VPS36, SS18L1, NEK2,
HERC2, RBFOX2, HTRA1, IFT27, EIF2D, MYLK3, PAPLN, AGR2, RAB13, SLC25A37, PLCXD1, APBB2, PROS1, TTC13, XTBD1, TICRR, CHRND, TSEN15, BTBD2, MOCOS, C5orf24, MOV10, CAMK1D, CEP152, HEPACAM2,
SIAE, LRRC8E, HOXC4, ZNF362, ZMAT3, FOXO6, CALCOCO2, LPL, STAC2, CPED1, VPS29, RPL22, PM20D1, MAML3, PDE4B, MAP1B, HERC4, PTGR2, TSC22D3, HSD3B7, FBXO21, MMP2, ENGASE, FOXL2NB, ACADVL,
OLR1, PRKD3, IFITM1, GPR173, MORC4, TTC3, PRSS36, SPARC, FBXO43, KIF11, RGL3, SCAPER, RTN4IP1, SLC38A3, ZNF891, TUT4, NCAPG2, FBXW8, PDE7B, TEKTIP1, PPP1R12A, HELLS, ASAP2, TMEM135, SHMT1,
TUBGCP4, GNG11, DRP2, FDFT1, CLDN7, FAM114A1, IGSF9B, EEF2K, ARGLU1, OSBPL5, C14orf180, SLC2A13, JDP2, KNTC1, BLTP1, GRHPR, SOAT1, MAP3K4, HDAC11, FLOT1, DOK4, TKFC, FNBP4, SOS2, PKIG,
BTN3A1, PRXL2A, SELENBP1, MAN2B1, ADAM15, DYM, TAB1, BAG1, SNX14, LIMK2, ENTPD1, ASPM, ATP5F1A, GALNT6, PDXK, RCN1, NCAPH, IKBKB, MARCHF10, GCHFR, RPL32, PPP1R14D, TMEM106B, ZNF169, GRAMD2A,
PTN, TRIM37, SRI, TFDP2, ANXA9, ASIC3, SH2D3C, SGSM2, USP1, MSRB2, CCDC120, FZR1, SPIRE2, MON2, GAS2L3, ANKH, ITPRID2, PHGDH, E2F8, TCF12, FOLR2, FRA10AC1, HNRNPUL2, MACROD1, CDC42EP3,
RHNO1, DNAJC22, KIAA1958, IQSEC1, HLA-B, NIPSNAP2, SLC4A8, SPATA17, SYNGAP1, PIF1, ALDH3B1, ALDH6A1, SALL4, ECI1, CELSR2, DOCK1, TENT5A, DIAPH3, TSPAN13, ARL5B, IGIP, SCARA3, ITGA1, PRKAB2, APLP2,
EPB41L2, SEC22B, ATP8A1, SYT15B, NHLRC3, RPS9, STOX2, COL7A1, PACS2, PANK3, TLE5, BUB1B, BBS2, ADGRA2, PTOV1, TOP2A, SCD, ITGB3BP, PLXNA3, PPM1H, WDR76, EIF2AK1, GOLGA6C, SLC29A1, LGSN,
PIGZ, FNDC3A, RPS4X, SND1, ACAD11, EIF4EBP2, DNPEP, SCN1B, CROCC

Gene set: GSE217526 0 V 1 PARTHENOLIDE HUMAN
Study: GSE217526
